BF-02-QT56_0.01uM
Homo sapiens, Harmonizome dataset NIBR DRUG-seq U2OS MoA Box Gene Expression Profiles

Dose=0.01uM, Doxifluridine, Pyrimidine Antagonists;Thymidylate Synthase Inhibitors;Apoptosis Inducers targeting TYMS (Novartis, 18343)

Link: https://pubchem.ncbi.nlm.nih.gov/compound/18343
Set type: drug perturbation
Association: gene-drug perturbation associations by differential expression of gene following drug perturbation
Measurement: gene expression by RNA-seq

Increased expression (5):
PPDPF TUBB4B UBC VIM TIMP1

Decreased expression (2):
ANTXR1 PML
